Organism: Homo sapiens
Source: Enrichr library L1000 Kinase and GPCR Perturbations
Set type: genes differentially expressed after knockdown, knockout, mutation or overexpression of the named gene
Resource: https://clue.io/

Up-regulated or higher (300):
ACRV1, ACSL6, ADAM5, ADGRB2, ADRA1D, ALX3, ARHGDIG, ARR3, ARSF, ASAP1-IT1, ASIP, ASMTL-AS1, BBS9, BMX, BPY2, BRD8, BRSK2, BTN2A1, BTN2A3P, C12orf43, C2CD3, CABP1, CACNA1G, CADM3, CCDC177,
CCDC30, CCNK, CCT8L2, CDC14A, CDK5R1, CDKL5, CEP97, CFAP43, CHD5, CHRNA4, CHRNB4, CLK3, CLK4, CNOT4, CRHR1, CRHR2, CRYBA2, CTAGE1, CTAGE11P, CTRL, CXCL2, CYTH1, DCLRE1B, DENND2D, DISC1,
DNAH17, DOC2A, DOK3, DRD3, DUSP21, DYRK1A, ELL, EPHA5, EPS15L1, ETFB, ETV3, ETV7, FAM224A, FARP2, FBXW10B, FETUB, FEZF2, FGF16, FKRP, FLJ13224, FLJ20712, FOXD2, FOXD3, FZD8, GCM1,
GDF11, GFRA2, GH2, GHR, GHRHR, GJA5, GLRA1, GNG13, GPKOW, GPLD1, GPR135, GPR173, GPR50, GUCY2F, H2AC16, H2BC11, H2BC14, H4C4, H4C7, HAND2, HAO1, HCN4, HESX1, HINFP, HMHB1,
HR44, ID2B, IFNA2, IFT56, IKZF1, IKZF2, IL17A, IL2, INCENP, INSL6, INTS3, IQCK, JAK3, JPH2, KCNC1, KCNE1, KCNMB3, KIAA0087, KIAA0408, KIF3A, KIR2DS1, KLHL29, KRT19P2, KRT35, KRT36,
KRT38, KRTAP4-7, LATS1, LCOR, LIPF, LMTK2, LOC100130741, LOC257152, LOC400084, LZTS1, MAGIX, MAML1, MAMLD1, MAU2, MC5R, MED9, MGC2752, MMP17, MTMR10, MTMR3, MTNR1A, MUC7, MYCT1, MYO3A, MYO7B,
N4BP2L2-IT2, N4BP3, NCR1, NEUROD4, NEUROG3, NOS1, NOX3, NPFF, NPHP4, NR4A1, NRDE2, NSUN7, NTN3, OGT, OPN1SW, OPRD1, OPRM1, OR11A1, OR2B6, OR2F2, OR2J2, OR6A2, OR7C1, P2RY4, PAPOLG,
PAX3, PAX4, PCDHA6, PCDHB1, PCDHB17P, PCDHB8, PCDHGA10, PCDHGA9, PCDHGB6, PDC, PDE6H, PDZD7, PFKFB4, PHF2, PHLPP1, PI4KB, PIWIL2, PLA2G2E, POGZ, PPEF1, PPFIA3, PPP1R10, PPP4R2, PRAF2, PRDM8,
PRLH, PRO2964, PSMD9, QTMAN, RACK1, RANBP10, RASAL2, RBM26, RBM48, RBM5, RBMXL2, RBMY2FP, RCVRN, RFC1, RIMS2, RORB, RPL7, RPS14, RRN3P1, RS1, RSRC2, RUNX2, RUSC2, S1PR5, SAFB,
SAFB2, SBNO1, SCN10A, SCNN1G, SFSWAP, SIKE1, SIRT4, SLC25A42, SLC2A4, SLC45A2, SLC4A5, SLC5A4, SLC6A2, SLC7A4, SMAD5-AS1, SMG7-AS1, SMIM7, SOX21, SPAM1, SPINT3, SRCAP, SSTR4, SUGP1, SUGP2, SYN2,
TAAR3P, TAF1, TAF6L, TAOK2, TAPT1, TBL1Y, TBR1, TBX2, TCP10L3, TEX15, TEX41, TFIP11, TIAM1, TLX2, TP53AIP1, TRD, TRPM1, TSNAXIP1, UBQLN3, UBXN7, URB1, USH2A, VPS13B, VWA7, YTHDC2,
ZBTB7A, ZBTB7C, ZCCHC4, ZKSCAN4, ZKSCAN8, ZNF154, ZNF222, ZNF227, ZNF235, ZNF335, ZNF343, ZNF384, ZNF391, ZNF419, ZNF44, ZNF480, ZNF549, ZNF614, ZNF695, ZNF749, ZNF764, ZNF79, ZP2, ZSCAN12, ZZEF1

Down-regulated or lower (300):
AATF, ABCD1, ABO, AGFG1, AIMP2, ALDOAP2, AMN, ANAPC13, ANKS1B, AP4S1, ARHGAP1, ARHGAP24, ARMC7, ARMCX4, ARMH3, ASCC1, ASIC4, ATF6B, ATP11A, ATP1B4, B4GALT3, B4GALT7, BLVRA, C13ORF41, CARD10,
CAV3, CCDC106, CCDC134, CCIN, CCZ1, CD22, CD300C, CER1, CFAP70, CHMP4A, CHRNA2, CIAO1, CIZ1, CLASP2, COA4, CORT, CPED1, CRYGB, CRYGC, CSNK1G1, CXCR5, CYP2W1, DALRD3, DCAF4, DDO,
DEDD, DELE1, DGCR11, DLX6, DNAJB12, DNAJC16, DOCK5, DPH5, DSPP, DSTNP2, DUS2, DUX1, ECE2, EDN2, EEF1A1, EEF1G, EFCAB11, EHMT1, ELAC1, ELAC2, ELK4, ENOX2, ENTPD2, ERC2-IT1, EXD3,
EXOG, EXOSC7, FABP2, FAM186A, FAM66D, FGF6, FOXI1, FOXP3, GDF15, GFER, GJA8, GLP1R, GLRX3, GPR45, GRIN2C, GTF2A2, GUCA1B, HCN2, HDGF, HERC3, HNF1A, HNF4G, HRH3, HROB, HTR3B,
HTR6, HUNK, IBA57, IGH, IKBKB, IKBKG, INF2, INO80B, INTS13, ITGB5, ITPK1, JMJD4, KCNC2, KHNYN, KIAA1654, KIF1C, KLF17P1, KLHL1, KLHL36, KRT3, LCMT1, LFNG, LHX1, LILRA1, LIMK1,
LINC00472, LINC00474, LMO7, LOC440792, LOC79999, LRRC37BP1, LRRC75B, LRTM1, LYPLA2P1, MAG, MAGEC1, MAP1A, MAP1LC3C, MAP6D1, MAPK4, MBD2, MBL1P, MGAT5, MKRN3, MRE11, MRPL3, MRPS16, MTHFR, MTHFS, MTNR1B,
MYF5, MYH13, MYL10, MYL3, MYL7, MYT1, NAA80, NABP2, NDUFAF5, NECTIN1, NF2, NFIX, NHERF4, NIN, NIPAL3, NIT1, NKX6-1, NME1, NOX5, NPAS2, NR6A1, NSL1, NUP188, NUP214, OCLM,
OGG1, OPRL1, OR1F2P, OR7E19P, ORC3, OTOF, P2RX3, PAK2, PDCD2, PEX1, PIWIL1, PKNOX1, PLEKHA6, POFUT1, POGK, POLL, POPDC2, POU3F4, POU6F1, PPEF2, PPM1G, PPP4R4, PRORP, PRR13, PRR34,
PSMB5, PTPRJ, QPCTL, RAD51D, RASSF7, RBM17, RBMX, RECQL5, RGS14, RIC3, RIN1, RNLS, ROM1, RPL13A, RPL23A, RPL23AP53, RPL27, RPL3, RPL31, RPL32, RPL41, RPL7A, RPLP1, RPS13, RPS18,
RPS29, RPS3, RPS3A, RPS4X, RPS6, RSU1, RTEL1, SAMD4B, SCCPDH, SDHB, SEMA7A, SERGEF, SF3B3, SIPA1L3, SLC12A3, SLC15A1, SLC1A6, SLC24A1, SLC30A5, SLC34A1, SLC35A3, SLC35C1, SLC35F6, SLC5A2, SLC6A5,
SLC9A5, SNRNP27, SNX29P2, SOX30, SPAG8, SPATA31C2, SRF, SSTR5, STEAP1B, SYNJ2, TAAR5, TAFAZZIN, TAS2R3, TCP10L, TEX13A, THAP11, THAP3, THRA, THTPA, TIMM17B, TMC7, TMEM212, TMEM238L, TMEM63A, TOMM70,
TONSL, TRAF2, TRBC2, TRIM15, TRPC7, TRPM8, TSR3, TUBGCP2, UBE2D4, UBE2I, UBL4A, UBP1, UMPS, USO1, USP22, VAMP7, VPS4A, WDR4, WDTC1, WNT16, WNT8B, XIAP, XYLB, YIF1B, ZNF280B

Gene list: BUB1B knockdown 96h HEPG2
